# Gene inhibition affects response to chemical in K-562, rigosertib 900.0 nM

Organism: Homo sapiens
Source: BioGRID ORCS
Library: CRISPRi (Weissman, 2014) (CRISPRi, inhibition, dCas9-KRAB)
Format: Pool, positive and negative selection
Genes scored: 31977
Analysis: Log2 Fold Change (L2FC)
Hit criterion: Score.1 (Rho (Log2e Treated vs. Untreated)) > 0.15 OR Score.1 (Rho (Log2e Treated vs. Untreated)) < -0.15
Study: Jost M (2017), PMID 28985505

inhibition of hit genes results in decreased sensitivity to rigosertib (positive rho score) or increased sensitivity to rigosertib (negative rho score)

Hits (619):
CAD, HSD17B12, MTHFD1, GART, PARS2, VPS35, MTPAP, VPS29, VARS2, PSMD4, MRPL17, MED19, MED24, KIF2C, MRPL34, SEH1L, COX11, POLG2, IMPDH2, MRPS27, CPSF6, NUDT21, SLC7A1, MTERF3, MRPS9,
COX5A, MRPS11, MRPL33, CYB5B, MED23, MRPS21, METAP2, MRPS2, MED14, TARS2, RPTOR, NDUFA8, MRPL22, TRMT10C, UMPS, HSD17B10, MRPS25, EXOSC9, MRPL36, MRPL50, PDSS2, POLR1G, MRPL39, MRPS18A, MRPS28,
LDB1, AARS2, MRPL43, MRPL58, MRPS10, CARS2, MRPS14, MRPL10, MRPL16, ATP5PB, COX16, EMC2, GAB2, PTCD1, MED11, DHODH, COX6C, CCNC, RBFA, MARS2, FH, SCO1, SUPV3L1, SSBP1, MAX,
PPP2R1A, MNAT1, ASCC3, MRPL35, NOP10, DMAP1, MRPL3, FIP1L1, MRPS16, MED16, SLC25A10, PPAT, DOHH, STXBP4, MAPKAP1, DMAC1, MRPL37, LSM12, EIF3H, MRPS6, MRPL57, GRSF1, SDHC, TIMELESS, RPL36A-HNRNPH2,
NSMCE3, UBA2, GTF2H4, SOS1, GATB, INPPL1, PNISR, PITRM1, EIF4G2, MED7, OPA1, MRPS35, MRPL14, RPL36A, MED17, MRPS31, NDUFB2, MED18, EHMT1, MRPL19, MED12, ERAL1, NDUFA9, TAF2, MCM4,
MRPL11, MRPS5, UQCRB, MRPS12, NMNAT1, TTI1, REXO2, HBS1L, WAPL, CHCHD4, ZNF574, MED9, LUC7L3, UBA1, MRPL13, NDUFB4, TAMM41, MRPL46, MICOS10-NBL1, TCERG1, MRPS33, TSFM, HACD2, RARS2, MRPL9,
NRBP1, WDR3, PSMD12, MED10, MED22, TIMM50, RTCB, HCCS, MRPS23, ADPRM, OGFOD1, MRPL27, RNGTT, CASP8AP2, ABCB7, MRPL55, RAD9B, MRPL32, DICER1, GFI1B, NDUFV2, ATP5F1B, BOLA2, TAFAZZIN, MIOS,
SLC35G5, TMEM39B, EXOSC6, TIMM9, EPRS1, XPO1, NDUFS8, NDUFS1, MED8, MLLT1, MRPS15, GTF2A1, ZBTB14, VPS13D, MRPL15, PSMA7, BTF3, FBXO28, TEF, MTOR, MOB4, RIOK2, VPS4A, TMEM126B, MAU2,
BOLA2B, PPP2R2A, NDUFS2, GFER, PRMT5, GINS4, METTL17, MRPL42, NPC2, RAD51, MRPS17, WARS2, KIF24, TFB1M, MRPL24, FTSJ3, ADSL, ATP5F1A, GTF2H1, MRPS22, WDR77, NDUFB1, ORC5, MIPEP, IMMT,
POLR2I, E4F1, MED21, ATP5MF, KDM1A, RPL28, RNF20, CCNJ, MYB, ERCC2, PSMC1, CDK6, C17orf100, GTF2B, LRRC8A, ROMO1, ZNF518A, TRNAU1AP, COA3, TRMT5, POLE, NDUFS5, WNK1, MED1, TIPIN,
GTF3C3, PSMD7, LARS2, RPS5, CHAF1A, RAN, LEO1, EIF2B5, COX5B, pseudo_11407, DDX21, FARSA, HYPK, MATCAP1, GET3, PPP2CA, NDUFB8, POLR3B, RPRD1A, ATP5MF-PTCD1, NPAT, VPS16, DAP3, TTI2, TAF1A,
ATP6V1C1, MRGBP, GTF2A2, KY, PLXNA3, GEMIN4, CFAP119, MRPS18B, HPS5, SLIRP, MTHFD2, TAF8, TUBA1B, POLG, AGAP6, OXLD1, NDUFB10, QARS1, DNASE1L1, COX18, CDK7, SNRPD3, MTBP, pseudo_519, SNRNP70,
FKBP15, ACACA, ZNHIT6, pseudo_15495, ADARB1, TAF1, MALSU1, CCNF, COQ2, PGK1, PEX5, WDR7, DDOST, pseudo_11263, ECSIT, TASOR, GTF2H5, SLC35D3, EXOSC2, KMT5C, ATP5PD, SAE1, ISCA2, TMX2, SLC4A7,
DHX36, RNF182, RPL9, TCOF1, EIF3D, DCAF7, GON4L, TIMM22, TCIRG1, POLR3A, CENATAC, CHAF1B, TMEM242, DHX29, MRPL54, TNFSF9, SRRT, pseudo_4637, HUWE1, PSMC2, PFAS, NUFIP1, EMSY, PSMB6, RICTOR,
HUS1, RTRAF, NUP54, GINS3, PPCS, RUNX3, TRRAP, NDUFAF5, MAP2K3, NCOR1, SLC38A2, EXOSC4, EIF2B2, MMS22L, CXXC1, ELP4, AATF, STAT5B, ATXN10, DMAC2, IRF7, ATP5PO, pseudo_11092, ZCCHC9, TRAPPC2,
RBBP8, LSM3, MCM3, THAP11, PPP1R8, YLPM1, COX7C, SP1, NARS2, CTCF, PNPT1, UCK2, DNA2, NDUFV1, POLD3, pseudo_13881, RPIA, pseudo_14345, pseudo_3922, MCM10, PSMA2, LAMTOR5, PEX19, CLNS1A, ERCC3,
pseudo_3550, ARID2, pseudo_10715, GTF2E1, NDUFC1, SLC7A6OS, pseudo_10595, DCAF5, RPS20, IBA57, MRPS18C, ACTR5, SUGT1, SKIC8, PRRC2A, pseudo_7373, BCS1L, LIAS, pseudo_9063, ZNF687, ELMO2, HMGCS1, MED31, DOT1L, CYP2W1,
NCBP1, MZT1, NDUFA6, pseudo_11832, UQCC1, GTF2H3, TIMM23, MRPL18, STRIP1, RANBP3, BDP1, IFT74, CARF, ADSS2, RPL27, FNIP1, MTG1, NRF1, EIF2B3, ZC3H13, EFL1, PEX13, TIMMDC1, SLC5A3, ANP32E,
ILF3, LAMTOR4, OXA1L, WASHC5, pseudo_9374, SHOC2, DDX27, EIF6, BBOF1, WDR55, EIF3K, HPSE, GFPT1, HSCB, SMARCA5, GTF2H2C, RPS23, CDC45, PRPF39, FANCB, MTHFD1L, PLAGL2, TPR, CHD4, NDUFB7,
EXOSC3, MRPL45, TAF13, SRM, SIN3B, COG3, VPS39, MTRF1L, NEO1, TONSL, CBX3, PARL, PPP1R10, TRMT44, SKA3, LRRC46, pseudo_1834, PTCD3, ABCA3, ENO1, MED4, ZIC2, TBP, H1-4, CFD,
ZDHHC18, DBR1, RNF146, SREK1, RAB11FIP2, RPSA, THG1L, TGFBR1, NDUFA7, LSM6, MARS1, LPIN3, NUDT4, RPL27A, ACTL6A, pseudo_9887, SUZ12, HSPD1, NOC2L, INTS3, CCND2, NDUFAF6, SLC25A3, COX17, pseudo_13419,
PGAM1, GEMIN5, TOMM22, SERPING1, MBTPS2, MAPK14, MTREX, ZNF143, RRP9, MMD, UBE2I, PLPP5, MTIF2, PRXL2A, RNASEH1, MRPL30, TCEAL3, NGDN, NAT10, ASNSD1, RPL35, NDUFAB1, RPS28, TFAP4, MED15,
RCL1, pseudo_1160, MED20, KAT6B, VMP1, BCR, TIMM23B, pseudo_2734, HGF, ERMARD, pseudo_6626, GTF2F2, CDS2, ORC4, YIPF5, SDAD1, TIMM10, pseudo_1819, KARS1, EFR3A, EPC2, pseudo_14466, CS, FBXO48, MTMR9,
LSM11, SLC7A5, TUFM, POLN, FMNL3, CABLES1, CLN5, ANKFY1, KNTC1, pseudo_12738, SMG7, SDE2, pseudo_6437, pseudo_15537, CAPZB, MYBL2, PDZD11, pseudo_15949, UPF2, KPNB1, BAALC, HAUS3, pseudo_11721, pseudo_14309, CYP3A43,
GTSE1, pseudo_6580, UBE2S, SERBP1, CNIH1, DLGAP5, pseudo_15948, COPS9, TACC3, CCNB1, KIF4A, VBP1, ZC3H11A, COL12A1, PTPN1, SGO1, CKAP5, KICS2, BCL2L1

Cells: K-562 (Chronic Myeloid Leukemia Cell Line)
Setup: Drug Exposure, 15 Days, rigosertib 900.0 nM
Phenotype: response to chemicals
